BRD-K06593056_-666_MCF7_24.0_h_10.0_um
Homo sapiens, Harmonizome dataset LINCS L1000 CMAP Signatures of Differentially Expressed Genes for Small Molecules

Set type: small molecule perturbation
Association: gene-small molecule associations by differential expression of gene following small molecule perturbation
Measurement: gene expression by L1000 assay

Increased expression (32):
JCHAIN, ASNS, 1060P11.3, CARS1, RPL38, WARS1, CBS, STC2, PCK2, MXI1, VAT1, DUSP1, CD55, BCL6, NUPR1, NNMT, TXNIP, FCGBP, MOCOS, ECM1, SLURP1, S100P, SNHG32, TSC22D3, PHGDH,
ATP6V1D, SERPINB1, CHAC1, CITED2, PPP1R3C, DDIT4, AKR1B10

Decreased expression (22):
- BTG3 (BTG anti-proliferation factor 3)
- CDK6 (cyclin dependent kinase 6)
- CES1 (carboxylesterase 1)
- CXADR (CXADR cell adhesion molecule)
- CYP1B1 (cytochrome P450 family 1 subfamily B member 1)
- DNM1L (dynamin 1L)
- DST (dystonin)
- EIF4G1 (eukaryotic translation initiation factor 4 gamma 1)
- IQGAP1 (IQ motif containing GTPase activating protein 1)
- ITGA6 (integrin subunit alpha 6)
- KIF14 (kinesin family member 14)
- KRT19 (keratin 19)
- MACF1 (microtubule actin crosslinking factor 1)
- MSMB (microseminoprotein beta)
- NAA15 (N-alpha-acetyltransferase 15, NatA auxiliary subunit)
- NFIB (nuclear factor I B)
- OLFM1 (olfactomedin 1)
- TACSTD2 (tumor associated calcium signal transducer 2)
- TGFBR3 (transforming growth factor beta receptor 3)
- TOX3 (TOX high mobility group box family member 3)
- TUBB3 (tubulin beta 3 class III)
- TUBB4B (tubulin beta 4B class IVb)
